# BRD-K25340465_OSI-930_MCF7_24_h_0.12_um

Organism: Homo sapiens
Source: Harmonizome dataset LINCS L1000 CMAP Signatures of Differentially Expressed Genes for Small Molecules
Set type: small molecule perturbation
Association: gene-small molecule associations by differential expression of gene following small molecule perturbation
Measurement: gene expression by L1000 assay

Increased expression (51):
- 1060P11.3
- ALDH1A3 (aldehyde dehydrogenase 1 family member A3)
- AMIGO2 (adhesion molecule with Ig like domain 2)
- ANXA1 (annexin A1)
- ASPN (asporin)
- BMP7 (bone morphogenetic protein 7)
- CALB1 (calbindin 1)
- CCN2 (cellular communication network factor 2)
- CCR2 (C-C motif chemokine receptor 2)
- CD93 (CD93 molecule)
- COTL1 (coactosin like F-actin binding protein 1)
- CRYBG1 (crystallin beta-gamma domain containing 1)
- CTSH (cathepsin H)
- DHRS3 (dehydrogenase/reductase 3)
- DUSP4 (dual specificity phosphatase 4)
- F13A1 (coagulation factor XIII A chain)
- FILIP1L (filamin A interacting protein 1 like)
- FOSL1 (FOS like 1, AP-1 transcription factor subunit)
- GLS (glutaminase)
- GNS (glucosamine (N-acetyl)-6-sulfatase)
- GOLGA8B (golgin A8 family member B)
- IRF8 (interferon regulatory factor 8)
- ISG20 (interferon stimulated exonuclease gene 20)
- KRT81 (keratin 81)
- LAMP3 (lysosome associated membrane protein 3)
- LAMP5 (lysosome associated membrane protein 5)
- MALL (mal, T cell differentiation protein like)
- MDFIC (MyoD family inhibitor domain containing)
- NT5E (5'-nucleotidase ecto)
- OSBPL10 (oxysterol binding protein like 10)
- PCP4 (Purkinje cell protein 4)
- PHYH (phytanoyl-CoA 2-hydroxylase)
- PLN (phospholamban)
- PPP1R13B (protein phosphatase 1 regulatory subunit 13B)
- PRNP (prion protein (Kanno blood group))
- RARRES1 (retinoic acid receptor responder 1)
- SERINC5 (serine incorporator 5)
- SFRP1 (secreted frizzled related protein 1)
- SFRP4 (secreted frizzled related protein 4)
- SPOCK1 (SPARC (osteonectin), cwcv and kazal like domains proteoglycan 1)
- SPP1 (secreted phosphoprotein 1)
- SRPX (sushi repeat containing protein X-linked)
- SULF1 (sulfatase 1)
- SVIL (supervillin)
- SYNM (synemin)
- TFF3 (trefoil factor 3)
- TIAM1 (TIAM Rac1 associated GEF 1)
- TM4SF1 (transmembrane 4 L six family member 1)
- TMEM158 (transmembrane protein 158)
- TNC (tenascin C)
- ZNF589 (zinc finger protein 589)

Decreased expression (27):
DLK1, ITM2A, HMGCS2, HEBP1, KIT, LYPLA1, SPINK1, MYH10, FGB, HP, DDX3Y, SLPI, MUC16, PITX1, ARMCX3, ABL1, UBR7, TIMM17B, FCGBP, BAG3, TCEAL4, FUT8, LAPTM4B, PTP4A2, FGFR3,
CA12, ZNF395
